# BRD-K30849099_-666_MCF7_24.0_h_10.0_um

Organism: Homo sapiens
Source: Harmonizome dataset LINCS L1000 CMAP Signatures of Differentially Expressed Genes for Small Molecules
Set type: small molecule perturbation
Association: gene-small molecule associations by differential expression of gene following small molecule perturbation
Measurement: gene expression by L1000 assay

Increased expression (38):
1060P11.3, ADM, AMFR, ARL4C, CAPN2, CD44, CYTIP, DKK3, DLK1, FOSL1, FST, FTH1, GADD45A, H1-2, H2AC6, H2BC12L, H2BC21, H2BC4, H2BC5, H2BC6, H2BC7, H2BC8, H2BC9, H3-3B, HIC2,
HOXB2, HOXB6, ID4, IDO1, MMP12, MXRA7, S100A12, SLC16A1, SNAI2, TIMP1, TPM1, TUBB2A, TUBB2B

Decreased expression (64):
- MKI67 (marker of proliferation Ki-67)
- NET1 (neuroepithelial cell transforming 1)
- TFF1 (trefoil factor 1)
- LUM (lumican)
- PRKCD (protein kinase C delta)
- GATA3 (GATA binding protein 3)
- ERBB3 (erb-b2 receptor tyrosine kinase 3)
- TSPYL5 (TSPY like 5)
- VCAM1 (vascular cell adhesion molecule 1)
- B3GNT1
- ME1 (malic enzyme 1)
- RACGAP1 (Rac GTPase activating protein 1)
- KRT7 (keratin 7)
- UCP2 (uncoupling protein 2)
- CA12 (carbonic anhydrase 12)
- TUSC3 (tumor suppressor candidate 3)
- XBP1 (X-box binding protein 1)
- CENPA (centromere protein A)
- TOMM70 (translocase of outer mitochondrial membrane 70)
- PDGFA (platelet derived growth factor subunit A)
- CDK1 (cyclin dependent kinase 1)
- ATAD2 (ATPase family AAA domain containing 2)
- ATP1B1 (ATPase Na+/K+ transporting subunit beta 1)
- TACSTD2 (tumor associated calcium signal transducer 2)
- UBE2A (ubiquitin conjugating enzyme E2 A)
- MELK (maternal embryonic leucine zipper kinase)
- MUC1 (mucin 1, cell surface associated)
- IGFBP4 (insulin like growth factor binding protein 4)
- WFDC2 (WAP four-disulfide core domain 2)
- DNAJB1 (DnaJ heat shock protein family (Hsp40) member B1)
- ARHGDIB (Rho GDP dissociation inhibitor beta)
- MGP (matrix Gla protein)
- MTHFD2 (methylenetetrahydrofolate dehydrogenase (NADP+ dependent) 2, methenyltetrahydrofolate cyclohydrolase)
- PPP1R1A (protein phosphatase 1 regulatory inhibitor subunit 1A)
- TFPI2 (tissue factor pathway inhibitor 2)
- GADD45B (growth arrest and DNA damage inducible beta)
- GLS (glutaminase)
- UBE2C (ubiquitin conjugating enzyme E2 C)
- DCN (decorin)
- ARPP19 (cAMP regulated phosphoprotein 19)
- CHPT1 (choline phosphotransferase 1)
- TPX2 (TPX2 microtubule nucleation factor)
- ASPM (assembly factor for spindle microtubules)
- NR2F2 (nuclear receptor subfamily 2 group F member 2)
- DNAJC12 (DnaJ heat shock protein family (Hsp40) member C12)
- TPD52L1 (TPD52 like 1)
- FXYD3 (FXYD domain containing ion transport regulator 3)
- TOP2A (DNA topoisomerase II alpha)
- PRC1 (protein regulator of cytokinesis 1)
- TMT1A (thiol methyltransferase 1A)
- PTGES (prostaglandin E synthase)
- CXCL12 (C-X-C motif chemokine ligand 12)
- OLFML3 (olfactomedin like 3)
- AGR2 (anterior gradient 2, protein disulphide isomerase family member)
- SYBU (syntabulin)
- EMP2 (epithelial membrane protein 2)
- CDKN2C (cyclin dependent kinase inhibitor 2C)
- DCK (deoxycytidine kinase)
- TMEM135 (transmembrane protein 135)
- NPY1R (neuropeptide Y receptor Y1)
- SPDEF (SAM pointed domain containing ETS transcription factor)
- NFIB (nuclear factor I B)
- RRM2 (ribonucleotide reductase regulatory subunit M2)
- PCLAF (PCNA clamp associated factor)
